Organism: Homo sapiens
Source: Harmonizome dataset NIBR DRUG-seq U2OS MoA Box Gene Expression Profiles
Set type: drug perturbation
Association: gene-drug perturbation associations by differential expression of gene following drug perturbation
Measurement: gene expression by RNA-seq

Increased expression (84):
- ATP6V0B (ATPase H+ transporting V0 subunit b)
- RPLP1 (ribosomal protein lateral stalk subunit P1)
- GUK1 (guanylate kinase 1)
- RPL28 (ribosomal protein L28)
- KISS1 (KiSS-1 metastasis suppressor)
- HDAC5 (histone deacetylase 5)
- TIMP1 (TIMP metallopeptidase inhibitor 1)
- RPL18 (ribosomal protein L18)
- COX6B1 (cytochrome c oxidase subunit 6B1)
- MRPL13 (mitochondrial ribosomal protein L13)
- RPL18A (ribosomal protein L18a)
- RPL13A (ribosomal protein L13a)
- RPS5 (ribosomal protein S5)
- C19orf33 (chromosome 19 open reading frame 33)
- RPS15 (ribosomal protein S15)
- RPS19 (ribosomal protein S19)
- CRYAB (crystallin alpha B)
- MYL2 (myosin light chain 2)
- FAU (FAU ubiquitin like and ribosomal protein S30 fusion)
- SERF2 (small EDRK-rich factor 2)
- RPLP2 (ribosomal protein lateral stalk subunit P2)
- RPL8 (ribosomal protein L8)
- RPS16 (ribosomal protein S16)
- ITGB5 (integrin subunit beta 5)
- RPS21 (ribosomal protein S21)
- RPS3 (ribosomal protein S3)
- PTP4A3 (protein tyrosine phosphatase 4A3)
- ZNHIT1 (zinc finger HIT-type containing 1)
- MZT2B (mitotic spindle organizing protein 2B)
- UBA52 (ubiquitin A-52 residue ribosomal protein fusion product 1)
- SCAND1 (SCAN domain containing 1)
- TMEM160 (transmembrane protein 160)
- RPS9 (ribosomal protein S9)
- MZT2A (mitotic spindle organizing protein 2A)
- RPL38 (ribosomal protein L38)
- TMSB10 (thymosin beta 10)
- RPS27A (ribosomal protein S27a)
- RPS17 (ribosomal protein S17)
- UQCR10 (ubiquinol-cytochrome c reductase, complex III subunit X)
- RPL35 (ribosomal protein L35)
- RPS10 (ribosomal protein S10)
- RPS29 (ribosomal protein S29)
- PHPT1 (phosphohistidine phosphatase 1)
- ELOB (elongin B)
- VPS28 (VPS28 subunit of ESCRT-I)
- MYO1F (myosin IF)
- SCG5 (secretogranin V)
- RPS13 (ribosomal protein S13)
- RHOC (ras homolog family member C)
- RPL32 (ribosomal protein L32)
- NNMT (nicotinamide N-methyltransferase)
- NDUFA3 (NADH:ubiquinone oxidoreductase subunit A3)
- RPS18 (ribosomal protein S18)
- RPL39 (ribosomal protein L39)
- RPL27A (ribosomal protein L27a)
- RPL27 (ribosomal protein L27)
- UQCRQ (ubiquinol-cytochrome c reductase complex III subunit VII)
- NDUFA11 (NADH:ubiquinone oxidoreductase subunit A11)
- KRT18 (keratin 18)
- RPL35A (ribosomal protein L35a)
- RPS23 (ribosomal protein S23)
- RPL36 (ribosomal protein L36)
- SSR4 (signal sequence receptor subunit 4)
- TGM2 (transglutaminase 2)
- COX8A (cytochrome c oxidase subunit 8A)
- PSMG3 (proteasome assembly chaperone 3)
- RPL37A (ribosomal protein L37a)
- ROMO1 (reactive oxygen species modulator 1)
- UQCR11 (ubiquinol-cytochrome c reductase, complex III subunit XI)
- ITPA (inosine triphosphatase)
- TSTD1 (thiosulfate sulfurtransferase like domain containing 1)
- RABAC1 (Rab acceptor 1)
- RPL34 (ribosomal protein L34)
- MYDGF (myeloid derived growth factor)
- EEF1D (eukaryotic translation elongation factor 1 delta)
- ARPC1B (actin related protein 2/3 complex subunit 1B)
- RACK1 (receptor for activated C kinase 1)
- C12orf57 (chromosome 12 open reading frame 57)
- NAA38 (N-alpha-acetyltransferase 38, NatC auxiliary subunit)
- MAMDC4 (MAM domain containing 4)
- TRIP6 (thyroid hormone receptor interactor 6)
- RPS11 (ribosomal protein S11)
- MVP (major vault protein)
- RPL31 (ribosomal protein L31)

Decreased expression (21):
- NFKBIA (NFKB inhibitor alpha)
- MYL6 (myosin light chain 6)
- SPATS2L (spermatogenesis associated serine rich 2 like)
- LRRC37B (leucine rich repeat containing 37B)
- RXYLT1 (ribitol xylosyltransferase 1)
- HNRNPA2B1 (heterogeneous nuclear ribonucleoprotein A2/B1)
- COTL1 (coactosin like F-actin binding protein 1)
- MTHFD2 (methylenetetrahydrofolate dehydrogenase (NADP+ dependent) 2, methenyltetrahydrofolate cyclohydrolase)
- FAM219A (family with sequence similarity 219 member A)
- CPA4 (carboxypeptidase A4)
- TMSB4X (thymosin beta 4 X-linked)
- SPG21 (SPG21 abhydrolase domain containing, maspardin)
- ACO1 (aconitase 1)
- TARDBP (TAR DNA binding protein)
- TOR1B (torsin family 1 member B)
- CAPRIN1 (cell cycle associated protein 1)
- CALM1 (calmodulin 1)
- YBX1 (Y-box binding protein 1)
- PGK1 (phosphoglycerate kinase 1)
- PFDN1 (prefoldin subunit 1)
- DCBLD2 (discoidin, CUB and LCCL domain containing 2)

Gene list: BF-69-DX62_10uM
Dose=10uM, Nibr-1282, Chemokine CCR5 Antagonists targeting CCR5 (Novartis, 10278617)
Link: https://pubchem.ncbi.nlm.nih.gov/compound/10278617
